# LJP006 MCF10A 3H-HG-6-64-01-10

Organism: Homo sapiens
Source: Enrichr library LINCS L1000 Chem Pert
Set type: genes differentially expressed after treatment with a drug or compound
Resource: https://clue.io/

Up-regulated or higher (62):
CBLB DSP TUBA1A PSPH ADGRG2 KLF4 HSPA2 SYNE2 KAZN STAR CBS SIDT2 JUP OXTR HMOX1 COXFA4L2 CFB TNS1 H2BC12 VCAN NFIL3 DUSP1 PRAME EXPH5 ASS1
TLE1 PSAT1 DHCR7 ID2 NR3C1 DEFB1 H2BC5 BACE2 IGF1R BCL6 PHGDH NTS FADS1 COL1A1 XYLT1 PRUNE2 RARRES1 GLUL TMT1A ACSL1 DHCR24 NEFL TSC22D3 NDRG1 CA12
TRIM29 CRYAB MKNK2 FADS2 NR2F2 HERPUD1 NNMT IRS2 CHAC1 CCNG2 NUPR1 SLC4A4

Down-regulated or lower (79):
- ADM (adrenomedullin)
- ADORA2B (adenosine A2b receptor)
- ADRB2 (adrenoceptor beta 2)
- ALB (albumin)
- AMIGO2 (adhesion molecule with Ig like domain 2)
- ARHGDIB (Rho GDP dissociation inhibitor beta)
- ARL4C (ARF like GTPase 4C)
- CCN1 (cellular communication network factor 1)
- CCNE2 (cyclin E2)
- CDC25A (cell division cycle 25A)
- CDK5R1 (cyclin dependent kinase 5 regulatory subunit 1)
- DKK3 (dickkopf Wnt signaling pathway inhibitor 3)
- DUSP5 (dual specificity phosphatase 5)
- DUSP6 (dual specificity phosphatase 6)
- ECM1 (extracellular matrix protein 1)
- EGR1 (early growth response 1)
- EGR2 (early growth response 2)
- EGR3 (early growth response 3)
- EHD1 (EH domain containing 1)
- EIF4A1 (eukaryotic translation initiation factor 4A1)
- EMP1 (epithelial membrane protein 1)
- EREG (epiregulin)
- ETS1 (ETS proto-oncogene 1, transcription factor)
- EVI2A (ecotropic viral integration site 2A)
- F3 (coagulation factor III, tissue factor)
- FEZ1 (fasciculation and elongation protein zeta 1)
- FOSL1 (FOS like 1, AP-1 transcription factor subunit)
- FST (follistatin)
- GBP1 (guanylate binding protein 1)
- GLIPR1 (GLI pathogenesis related 1)
- HBEGF (heparin binding EGF like growth factor)
- HMGA2 (high mobility group AT-hook 2)
- HOXB2 (homeobox B2)
- HSPA1A (heat shock protein family A (Hsp70) member 1A)
- IER2 (immediate early response 2)
- IER3 (immediate early response 3)
- IFI44 (interferon induced protein 44)
- IL1B (interleukin 1 beta)
- ITGA6 (integrin subunit alpha 6)
- JUN (Jun proto-oncogene, AP-1 transcription factor subunit)
- KYNU (kynureninase)
- LPXN (leupaxin)
- LRIG1 (leucine rich repeats and immunoglobulin like domains 1)
- LRRN3 (leucine rich repeat neuronal 3)
- MAFF (MAF bZIP transcription factor F)
- MAP2K3 (mitogen-activated protein kinase kinase 3)
- MBP (myelin basic protein)
- MICAL2 (microtubule associated monooxygenase, calponin and LIM domain containing 2)
- MMD (monocyte to macrophage differentiation associated)
- MYBL1 (MYB proto-oncogene like 1)
- NELL2 (neural EGFL like 2)
- NFE2L3 (NFE2 like bZIP transcription factor 3)
- NQO1 (NAD(P)H quinone dehydrogenase 1)
- NTRK2 (neurotrophic receptor tyrosine kinase 2)
- OBI1 (ORC ubiquitin ligase 1)
- ODC1 (ornithine decarboxylase 1)
- PEX11A (peroxisomal biogenesis factor 11 alpha)
- PHLDA1 (pleckstrin homology like domain family A member 1)
- PHLDA2 (pleckstrin homology like domain family A member 2)
- PLAU (plasminogen activator, urokinase)
- PMM2 (phosphomannomutase 2)
- PNO1 (partner of NOB1 homolog)
- RHOH (ras homolog family member H)
- RPIA (ribose 5-phosphate isomerase A)
- SDC4 (syndecan 4)
- SERPINB2 (serpin family B member 2)
- SERPINI1 (serpin family I member 1)
- SHB (SH2 domain containing adaptor protein B)
- SLC20A1 (solute carrier family 20 member 1)
- SPP1 (secreted phosphoprotein 1)
- SYNJ2 (synaptojanin 2)
- THBS1 (thrombospondin 1)
- TIPARP (TCDD inducible poly(ADP-ribose) polymerase)
- TKTL1 (transketolase like 1)
- TM4SF1 (transmembrane 4 L six family member 1)
- TNF (tumor necrosis factor)
- TPD52 (tumor protein D52)
- TUBB2A (tubulin beta 2A class IIa)
- ZFP36L1 (ZFP36 like 1 zinc finger CCCH-type)
